# LJP007 HCC515 24H-idelalisib-3.33

Organism: Homo sapiens
Source: Enrichr library LINCS L1000 Chem Pert
Set type: genes differentially expressed after treatment with a drug or compound
Resource: https://clue.io/

Up-regulated or higher (25):
NNT, ABCC6, SELENBP1, SLC27A2, DKK1, NR1H2, PRUNE1, IL6R, RPRD2, FASTKD5, WFDC2, LGALS8, PAIP1, IFITM2, SERPINF1, IGFBP2, IFIT1, SFN, APOD, IFITM3, ALDH1A2, MMP9, GLUL, PIGB, EML3

Down-regulated or lower (46):
DPYSL3, CYP3A5, CD36, PSPH, DKK3, MFAP5, GPM6B, NR2F6, IGKV4-1, BTG3, ARL4C, FGF13, CYCS, GREM1, FBXO11, IGKV1-5, RBP1, POU2AF1, ID1, QKI, SCG5, CXADR, MYBL1, MDK, CA2,
SDC1, CLU, SGCE, IGKC, CD24, FDFT1, CXCL12, PHLDA1, TSPAN8, SOX9, RGS1, FABP4, ALDH2, PPIF, RRAGD, DLK1, JCHAIN, NANOG, GPRC5B, ZFPM2, FABP5
